# Membrane Emp2 Mimicking Intrauterine GSE81940 1

Organism: Mus musculus
Source: Enrichr library RNAseq Automatic GEO Signatures Mouse
Set type: genes differentially expressed between conditions of a GEO RNA-seq study

Up-regulated or higher (250):
Ace, Itpr3, Fam117b, Zyg11b, Slc2a3, Carmil1, Kdr, Slc7a1, Slc7a2, Paqr7, Setd1b, Kank4, Adam12, Myh10, Lrba, Dtx3l, Bcorl1, Cfap43, Top1, Pcdhgb5, Dcaf12l1, Cpd, Epha4, Pou2f1, Esr1, Bcor,
Slc41a3, Garre1, Inhba, Hsp25-ps1, Pitpnc1, Chd4, Phlpp1, Plagl2, Slc39a6, Sdk1, Nfic, Prex2, Ehd3, Igf2r, Adamts12, Ankrd44, Slc26a2, Prrc2b, Gucy1a1, Usp9x, Gpc6, Arhgef26, Arid1b, Emilin2, Atp1b2,
Kif1b, Crkl, Ptprg, Tmem131, Tbx3, Pald1, Zfp462, CAAA01093181.2, Adrb1, Asap2, Ckap5, Gm28438, Coro2b, Mtor, Insr, Macroh2a2, Nid2, Prag1, Clcn5, Nipbl, Aff1, Prickle1, Ubqln2, Zswim6, Slfn5,
Apob, Gm904, Marchf6, Lpp, Eng, Dennd4c, Alb, Rasal2, Disp2, Igf1r, Hipk1, Plxna2, Bcl9l, Snx18, Dock4, Hif3a, Ankrd17, Hspa2, AU018091, Prx, Shroom2, Trank1, Kif1a, Dennd5b, Pcdh17,
Akap13, Cdon, Bcam, Mcc, Pls3, Cbfa2t3, Fkbp5, Kirrel1, Stat3, Pag1, Abca1, Nrp2, Ahsg, Etv6, Ttc28, Rprd2, Akr1c18, Heg1, Ago2, F2rl1, Lrp5, Notch4, Col13a1, Rapgef6, Tent4a,
Slc22a3, Cdk6, Taok3, Klf5, Cltc, Adamts4, Adamts1, Cyp26b1, Cubn, Grb10, Zfp609, Itga1, Tnrc6b, Hipk2, Ank3, Ets1, Tgfbr2, Npr3, Ptch1, Flt4, Arhgap35, Rreb1, Lrrk1, Timp3, Fgd5,
Amotl2, Atp7a, Gcm1, D030025P21Rik, Snrk, Ehd2, Hecw2, Tnks, Gm27179, Akap12, Nectin3, Fasn, Cd93, Larp1, Pde5a, Dagla, Ltbp2, Bptf, Peak1, Sema4b, Pbx1, Lrp2, She, Ccbe1, Neo1,
Helz, Ptprb, Msn, Apcdd1, Sbf2, Sox13, Fam107a, Maml2, St8sia6, Itgb8, Ttll7, Dpysl2, Ddx6, Wdr7, L3mbtl3, Dgkk, Wipf1, Med13l, Robo4, Cemip2, Antxr1, Cbl, Fosl2, Atp2b4, Exoc3l2,
Rb1, Rad54l2, Lyve1, Lima1, Masp1, Baz1a, Notch1, Mtcl2, Pdzd2, Tnrc6c, Csf2rb, Il17rd, Exoc6b, Ncoa6, Ugt1a6a, Gnao1, Ep300, Shroom3, Trps1, Frmd4b, Fzd4, Ankib1, Ston1, Fndc3c1, Rarg,
Adcy9, Etv3, Golim4, Tgfb2, Clasp1, Sipa1l3, Kcnb1, Parp14, Zfhx3, Bmp10, Rbm27, Sh3rf1, Zfp526, Camsap2, Ece1, Tek, Foxo1, Znfx1, Erbb2, Cnot1, Arid1a, Klf3, Pcdh1, Lrrc32

Down-regulated or lower (250):
Rps12-ps3, Yars2, Rab3gap1, Isca2, Etfrf1, mt-Co3, Rpl35a, Krt14, Tmem167, Arpc5l, B230307C23Rik, Arl5c, Bet1, Fbxl12, Lsm5, Cfap53, Sgip1, Ttc4, Ppcdc, Atp6v0b, Susd3, Prl2c3, Cops9, Rpl38, Polr2k,
Lst1, Nbdy, Fastkd2, Ptpn18, mt-Nd6, Cd300a, Rnd2, Pigp, Nudt13, Oas1g, Plac8, Gin1, Atp5mj, Irf7, Sms, Slc35b3, Prorsd1, Ccl9, Kif24, Fcgr1, Cox17, Mrps10, Slc35a1, TAZ, Gm14434,
Zcrb1, Syce2, Snrpg, Mrpl24, Rps24, Xlr5a, Drc12, Rpl34, Rpl5, GM20678, Klk8, Nmrk1, Abracl, Trub2, Gtf2a2, Gm4956, Cmtm5, Actr3b, Fndc4, 8030474K03Rik, Rpl22l1, Il15, Dtymk, Agbl3, Sat1,
Zfp386, Ifitm10, Cd52, Serpinb9d, Gm4724, Matk, GM17402, Ddit3, Gm2011, Ly6d, Gm8186, Rps19, Tmsb4x, Rps25, Bcl2a1d, Tmem126a, Taf1d, Rps21, AC133103.1, Gm29216, Eif4a2, Gm29257, Gm10146, Atp5f1e, Upp1,
1810009A15Rik, 2610524H06Rik, Pts, Gm29666, Cyb5a, mt-Nd3, Got1l1, Acbd4, Ciao2a, Coq2, Zfp1003, Mtg2, Gm14418, Rps13, Ogfod2, Bcl2a1b, Lat2, Gm3604, Ankrd22, Atp5mg, Ide, Zfas1, Polb, Hrct1, Rhox12,
Rpl12, Gm14117, Rmdn1, Mrpl33, Zfp995, Rpl32, Gm14406, 2210418O10Rik, Ccdc62, Ms4a7, Bloc1s2, Ssbp1, Fam236e, Rdh5, GM10040, Rpl37, Birc7, Tmem208, Cdk5rap1, Cryzl1, Ltap1, Sec11c, Gale, Wdr31, Degs2,
Dph3, Ms4a4c, Rps23-ps1, Xlr4b, Sprr2a2, Timm21, Cox6c, Atp1a2, Vps29, Ift20, Amn1, Sptssa, Prl6a1, S100a5, Cox7b, Emg1, Gm21103, Prl3d2, Rpl17, Gm10275, Zfp931, Ms4a6b, Rogdi, 2510002D24Rik, Ptgds,
Gm20474, Copz2, Rpl9, Fdxacb1, Itgb3bp, Med21, Fam170b, Wdr73, Prl7a1, Gm20541, Tescl, Cd207, Pet100, mt-Co2, Rps23, Cox7a1, Syngr1, Hal, Pdcd10, Tyw5, Nnmt, Spata21, Gm12751, Rps10, Zmat1,
Coxfa4, Gm14326, Xlr3a, Cisd2, Rps15a, Rgs17, Klk10, Adck5, Cxcl1, Rpl35, Dbi, Hspe1, Mtrnr2l7, Nhlrc4, Rpl13a, Atp5mk, Gnat2, Syt8, AI413582, Bbip1, Fam178b, Fam236f, Serhl, Gm15645, Hopx,
Mpg, Ergic2, Gm10251, Hddc2, Prl2c2, Uros, Dusp12, Rps27l, Cd300c2, Med31, Lpxn, Slfn1, Gm10177, Rbis, Prl8a2, Atp2b3, Slc38a6, B230217C12Rik, Rpl17-ps8, Prl7d1, Mpzl3, Rpl10, Rpl39, Gm14419, Rps27a

Study: GSE81940
